Paclitaxel_NCI-H2347
Homo sapiens, Harmonizome dataset Tahoe Therapeutics Tahoe 100M Perturbation Atlas

Paclitaxel perturbation in NCI-H2347 cell line (Tahoe Therapeutics)

Set type: drug perturbation
Association: gene-drug perturbation associations by differential expression of gene following drug perturbation
Measurement: gene expression by RNA-seq

Increased expression (100):
TUBB4B, PABPC1, FTL, FN1, NDRG1, HSP90AA1, EEF2, BHLHE40, UPP1, CTNNB1, TXNRD1, HSP90AB1, CENPF, TUBA1B, MKI67, TUBB, HSPA5, HSPA8, RBM25, BRD2, PCBP2, HSPA9, HDAC9, HNRNPA2B1, PRRC2C,
EEF1A1, EIF3A, NPM1, APLP2, SPTBN1, IGFBP3, DSPP, PPP1R15A, POTEF, ABL2, SMC4, TOP2A, EIF5, HNRNPA1, ASPM, MATR3, RAB7A, ENO1, SQSTM1, TUBA1C, INTS6, MYO5B, HMGA1, TPR, DNAJC5,
EIF4G2, SPAG9, SIPA1L1, DTNA, CENPE, KTN1, GPBP1, TPX2, DUSP10, RPL4, NUP58, ABTB2, PAPOLA, KIF5B, PKM, DST, NAMPT, EIF1, NR3C1, SEPTIN11, HNRNPC, MSN, MAL2, SREK1, VGLL3,
RICTOR, MAP4K5, XPOT, FOSL1, PHACTR4, KPNB1, CCNL1, HNRNPH1, TOP1, SP100, TFRC, CALM2, RAD21, HNRNPU, IL6ST, EGR1, FAM3C, MED13, TJP1, SNX9, CCT5, MCL1, TPM3, IARS1, F11R

Decreased expression (100):
- LIMCH1 (LIM and calponin homology domains 1)
- LPP (LIM domain containing preferred translocation partner in lipoma)
- TRIO (trio Rho guanine nucleotide exchange factor)
- ITGA2 (integrin subunit alpha 2)
- GAPDH (glyceraldehyde-3-phosphate dehydrogenase)
- PDLIM5 (PDZ and LIM domain 5)
- FNDC3B (fibronectin type III domain containing 3B)
- EXT1 (exostosin glycosyltransferase 1)
- PLOD2 (procollagen-lysine,2-oxoglutarate 5-dioxygenase 2)
- TMSB10 (thymosin beta 10)
- MBOAT2 (membrane bound glycerophospholipid O-acyltransferase 2)
- FBXO32 (F-box protein 32)
- VCL (vinculin)
- NPEPPS (aminopeptidase puromycin sensitive)
- ATP1B1 (ATPase Na+/K+ transporting subunit beta 1)
- ZSWIM6 (zinc finger SWIM-type containing 6)
- MYO1E (myosin IE)
- EFNA5 (ephrin A5)
- ALCAM (activated leukocyte cell adhesion molecule)
- GRB10 (growth factor receptor bound protein 10)
- LMO7 (LIM domain 7)
- RPL34 (ribosomal protein L34)
- SOX4 (SRY-box transcription factor 4)
- MCU (mitochondrial calcium uniporter)
- S100A6 (S100 calcium binding protein A6)
- LAMC2 (laminin subunit gamma 2)
- TSC22D2 (TSC22 domain family member 2)
- ARHGAP20 (Rho GTPase activating protein 20)
- TMSB4X (thymosin beta 4 X-linked)
- FAM13A (family with sequence similarity 13 member A)
- RALGPS2 (Ral GEF with PH domain and SH3 binding motif 2)
- RPL23 (ribosomal protein L23)
- P4HA1 (prolyl 4-hydroxylase subunit alpha 1)
- CD2AP (CD2 associated protein)
- ESYT2 (extended synaptotagmin 2)
- TANC2 (tetratricopeptide repeat, ankyrin repeat and coiled-coil containing 2)
- SACK1A (scaffolding CK1 anchoring protein A)
- RASA2 (RAS p21 protein activator 2)
- FLNB (filamin B)
- WSB1 (WD repeat and SOCS box containing 1)
- RAI14 (retinoic acid induced 14)
- GNAS (GNAS complex locus)
- FBXL2 (F-box and leucine rich repeat protein 2)
- FBXO34 (F-box protein 34)
- SMURF1 (SMAD specific E3 ubiquitin protein ligase 1)
- ITCH (itchy E3 ubiquitin protein ligase)
- GBE1 (1,4-alpha-glucan branching enzyme 1)
- ATP11A (ATPase phospholipid transporting 11A)
- COXFA4L3 (cytochrome c oxidase associated subunit FA4L3)
- RPL32 (ribosomal protein L32)
- PALLD (palladin, cytoskeletal associated protein)
- INPP4B (inositol polyphosphate-4-phosphatase type II B)
- EDIL3 (EGF like and discoidin domains 3)
- TMEM165 (transmembrane protein 165)
- KMT2C (lysine methyltransferase 2C)
- FRMD5 (FERM domain containing 5)
- CTNND1 (catenin delta 1)
- RRBP1 (ribosome binding protein 1)
- PHLDB2 (pleckstrin homology like domain family B member 2)
- S100A10 (S100 calcium binding protein A10)
- ABCA1 (ATP binding cassette subfamily A member 1)
- SEC23A (SEC23 homolog A, COPII component)
- NRIP1 (nuclear receptor interacting protein 1)
- ELF2 (E74 like ETS transcription factor 2)
- KRT7 (keratin 7)
- BZW1 (basic leucine zipper and W2 domains 1)
- FHIT (fragile histidine triad diadenosine triphosphatase)
- MAML2 (mastermind like transcriptional coactivator 2)
- CAB39 (calcium binding protein 39)
- FAM114A1 (family with sequence similarity 114 member A1)
- CBFA2T2 (CBFA2/RUNX1 partner transcriptional co-repressor 2)
- MYOF (myoferlin)
- TXNIP (thioredoxin interacting protein)
- MRPS6 (mitochondrial ribosomal protein S6)
- SERPINB1 (serpin family B member 1)
- MGST1 (microsomal glutathione S-transferase 1)
- AP3B1 (adaptor related protein complex 3 subunit beta 1)
- SEC24D (SEC24 homolog D, COPII component)
- SEMA4B (semaphorin 4B)
- BASP1 (brain abundant membrane attached signal protein 1)
- PAG1 (phosphoprotein membrane anchor with glycosphingolipid microdomains 1)
- ARHGAP29 (Rho GTPase activating protein 29)
- TNFRSF21 (TNF receptor superfamily member 21)
- SBF2 (SET binding factor 2)
- OSMR (oncostatin M receptor)
- CD55 (CD55 molecule (Cromer blood group))
- PIK3C2A (phosphatidylinositol-4-phosphate 3-kinase catalytic subunit type 2 alpha)
- SLC5A3 (solute carrier family 5 member 3)
- ARHGAP42 (Rho GTPase activating protein 42)
- RAB11FIP1 (RAB11 family interacting protein 1)
- HDLBP (high density lipoprotein binding protein)
- LY6E (lymphocyte antigen 6 family member E)
- PDIA5 (protein disulfide isomerase family A member 5)
- ANKIB1 (ankyrin repeat and IBR domain containing 1)
- ISG15 (ISG15 ubiquitin like modifier)
- ARF1 (ARF GTPase 1)
- APAF1 (apoptotic peptidase activating factor 1)
- ZFP36L1 (ZFP36 like 1 zinc finger CCCH-type)
- NEBL (nebulette)
- H1-0 (H1.0 linker histone)
